# CPC001 HCC515 6H-jak3 inhibitor i-10.0

Organism: Homo sapiens
Source: Enrichr library LINCS L1000 Chem Pert
Set type: genes differentially expressed after treatment with a drug or compound
Resource: https://clue.io/

Up-regulated or higher (47):
ACKR4, ACOX1, AHCYL2, ALMS1, AMELY, APOA1, ATP2B2, ATP6V0E1, ATXN2L, BBS4, BCR, C11orf71, CBLL1, CCNC, CDK16, CENPM, COLQ, COPS7B, COPS8, CPA2, CUL5, CYP1A2, DCUN1D4, ELK4, FBXO38,
FLJ42627, GNAI3, ITGA8, ITIH4, KHSRP, KIF5B, KRT5, LGI1, LMAN2L, LMBR1L, MRM1, NPHP4, NR3C1, NR3C2, OGDH, PARD3, PTPN6, RAB11B, RMC1, SQOR, TRIM13, WWC2

Down-regulated or lower (87):
- ATG12 (autophagy related 12)
- ARHGAP33 (Rho GTPase activating protein 33)
- CHN2 (chimerin 2)
- ZNHIT6 (zinc finger HIT-type containing 6)
- ZNF787 (zinc finger protein 787)
- GABRR2 (gamma-aminobutyric acid type A receptor subunit rho2)
- NRTN (neurturin)
- XBP1 (X-box binding protein 1)
- ZZEF1 (zinc finger ZZ-type and EF-hand domain containing 1)
- ETF1 (eukaryotic translation termination factor 1)
- HTR3A (5-hydroxytryptamine receptor 3A)
- VIPAS39 (VPS33B interacting protein, apical-basolateral polarity regulator, spe-39 homolog)
- HLA-DRA (major histocompatibility complex, class II, DR alpha)
- HLA-DMA (major histocompatibility complex, class II, DM alpha)
- ZRSR2 (zinc finger CCCH-type, RNA binding motif and serine/arginine rich 2)
- CD24 (CD24 molecule)
- CA4 (carbonic anhydrase 4)
- EN1 (engrailed homeobox 1)
- NRSN2 (neurensin 2)
- ATRAID (all-trans retinoic acid induced differentiation factor)
- ZNF783 (zinc finger protein 783)
- BRD3OS (BRD3 opposite strand)
- FAM149B1 (family with sequence similarity 149 member B1)
- ZNHIT2 (zinc finger HIT-type containing 2)
- AKR1C1 (aldo-keto reductase family 1 member C1)
- ZSCAN12 (zinc finger and SCAN domain containing 12)
- DLEC1 (DLEC1 cilia and flagella associated protein)
- AMMECR1 (AMMECR nuclear protein 1)
- EIF6 (eukaryotic translation initiation factor 6)
- ZSCAN16 (zinc finger and SCAN domain containing 16)
- PIGF (phosphatidylinositol glycan anchor biosynthesis class F)
- TPI1 (triosephosphate isomerase 1)
- CPNE6 (copine 6)
- HDAC6 (histone deacetylase 6)
- CEP72 (centrosomal protein 72)
- NREP (neuronal regeneration related protein)
- EIF2B3 (eukaryotic translation initiation factor 2B subunit gamma)
- RAI14 (retinoic acid induced 14)
- CNPY2 (canopy FGF signaling regulator 2)
- FAM234B (family with sequence similarity 234 member B)
- CLDN7 (claudin 7)
- PIGH (phosphatidylinositol glycan anchor biosynthesis class H)
- GOLPH3 (golgi phosphoprotein 3)
- HCN2 (hyperpolarization activated cyclic nucleotide gated potassium and sodium channel 2)
- FXYD7 (FXYD domain containing ion transport regulator 7)
- CNOT4 (CCR4-NOT transcription complex subunit 4)
- AURKA (aurora kinase A)
- BLOC1S1 (biogenesis of lysosomal organelles complex 1 subunit 1)
- H4C4 (H4 clustered histone 4)
- PHKB (phosphorylase kinase regulatory subunit beta)
- LINC01565 (long independently transcribed non-coding RNA 1565)
- DHRS7 (dehydrogenase/reductase 7)
- API5 (apoptosis inhibitor 5)
- ZPBP (zona pellucida binding protein)
- BLNK (B cell linker)
- ARHGAP35 (Rho GTPase activating protein 35)
- AKR1B1 (aldo-keto reductase family 1 member B)
- ZNF839 (zinc finger protein 839)
- BRAP (BRCA1 associated protein)
- ARHGEF6 (Rac/Cdc42 guanine nucleotide exchange factor 6)
- NFX1 (nuclear transcription factor, X-box binding 1)
- AQP1 (aquaporin 1 (Colton blood group))
- CDC40 (cell division cycle 40)
- HTR2C (5-hydroxytryptamine receptor 2C)
- CHMP1B (charged multivesicular body protein 1B)
- CEP131 (centrosomal protein 131)
- CLIC4 (CLIC family member 4)
- BCLAF1 (BCL2 associated transcription factor 1)
- ITGA2B (integrin subunit alpha 2b)
- CTRB2 (chymotrypsinogen B2)
- HESX1 (HESX homeobox 1)
- ZYX (zyxin)
- ACSBG1 (acyl-CoA synthetase bubblegum family member 1)
- IPO9 (importin 9)
- CREBBP (CREB binding lysine acetyltransferase)
- NRCAM (neuronal cell adhesion molecule)
- ZNHIT3 (zinc finger HIT-type containing 3)
- EHMT1 (euchromatic histone lysine methyltransferase 1)
- ALDH3B1 (aldehyde dehydrogenase 3 family member B1)
- ATP5F1D (ATP synthase F1 subunit delta)
- BHLHE40 (basic helix-loop-helix family member e40)
- SH3BP5 (SH3 domain binding protein 5)
- ZNF79 (zinc finger protein 79)
- AMACR (alpha-methylacyl-CoA racemase)
- ALG12 (ALG12 alpha-1,6-mannosyltransferase)
- ATP2C1 (ATPase secretory pathway Ca2+ transporting 1)
- HNRNPAB (heterogeneous nuclear ribonucleoprotein A/B)
